H2BC14
Homo sapiens, CM4AI KOLF21J CRISPRi Gene Perturbation Atlas, Harmonizome

Up-regulated genes (239):
PCDHGB5, RHOJ, MAEL, PSD2, MEIKIN, FUT5, TMEM229A, OR52P1, DLX4, CCSER1, MUC13, TMEM205, UMOD, OLIG2, CSAG3, CCNB3, RPL3, CCDC87, CLEC3A, CRX, KCNA2, SLC28A2, EBI3, EPPIN, TTC9B,
PCDHB1, KRT24, POSTN, SASH3, AP4M1, TRIR, FXYD3, SHOX, DIPK1C, H2BC17, HLF, ACER1, TCAP, LRRC15, ELOA2, CRYGB, LRRC14B, DPYSL5, ZNF281, CCDC38, NUTM2A, SLC38A8, GLIPR1L2, ALDOB, CDC42EP4,
DERA, DSG3, KLF11, GNG5B, MBD3L3, NDUFA9, CDK19, CATSPERT, IL23R, CEBPZOS, ITGAL, RCL1, RASA3, C9orf50, PTHLH, ISL1, ANAPC5, CHI3L1, GSC2, VGLL1, TRIM31, SLC16A8, NPTN, CREB3L4, CRYBB3,
KY, ANKRD33, SLFN11, COTL1, C1QTNF8, STX11, NOX1, GCNT3, CPEB4, TBKBP1, CYP24A1, PRR15L, BCO1, PNLIPRP1, PLGLB1, OAS2, OR52N2, SHD, CDC6, C1orf105, ZBTB42, PHOSPHO1, CYB5A, C1QL2, MISP,
TMEM40, ARSF, PRH2, ANO5, PRSS55, MFAP1, RLN3, WFDC8, SCRIB, CXorf58, COPS4, CTNNA3, MYH8, GATA6, HUS1B, PSG3, CABCOCO1, KLRF1, MYF6, CAPSL, RAB15, ABCA5, GLRA3, OR2AT4, BORCS7,
OR5P3, CYP4Z1, PROX2, KCNJ5, COL7A1, FZD1, METAP2, DNAJB7, OST4, BCAS1, PGR, PGLYRP2, RPS26, ARHGEF26, RNF227, GUCY2D, TERB1, ZNF541, TMEFF1, TRAF2, AGR2, JRK, DSG1, SCRG1, GARIN6,
DAO, IPO11, PHF24, CTU2, FCHSD2, MSANTD5, LAIR1, IL2RA, LAMB3, SBK3, SH2D6, TMPRSS3, MATN1, WDR97, KCNN4, ITGAX, SVOP, OARD1, DEFB131B, TUBGCP5, F9, C8orf89, HBD, HRH1, C18orf63,
SERPINB8, SPMIP9, BIRC3, SELL, PTGIR, SRGN, HSP90AB1, TMEM156, ADGRE3, CLCF1, RSPH1, OR4D5, DHFR, MUC19, TRIM60, SPATA3, FUCA2, RNF17, RGCC, IER5L, GPR6, SI, SIGLEC11, KCNS1, BCDIN3D,
HAS1, AQP9, GJB5, ZNF841, LOC124906010, ADAMTS13, TMEM176A, PANX1, TRPV2, C20orf204, KCNRG, GATA3, SLC6A17, LITAFD, MUC6, CHRNA6, COX7A1, BDKRB1, OR51B5, HTR4, TPP2, RFPL2, IMPG2, PRSS41, CDH17,
AJM1, ABO, GNA15, MECOM, IPO7, STAB1, NLRP3, TRIM16, SAGE1, SLITRK6, KLK14, RSRC1, LGALS4, VAX2
